Set: neomycin-2229
Species: Homo sapiens
Database: Harmonizome dataset CMAP Signatures of Differentially Expressed Genes for Small Molecules
Set type: small molecule perturbation
Association: gene-small molecule associations by differential expression of gene following small molecule perturbation
Measurement: gene expression by microarray

Increased expression (99):
- BCAN (brevican)
- PLIN2 (perilipin 2)
- ACTC1 (actin alpha cardiac muscle 1)
- STOML1 (stomatin like 1)
- CRISP2 (cysteine rich secretory protein 2)
- HLF (HLF transcription factor, PAR bZIP family member)
- PLXNB3 (plexin B3)
- EXOC6B (exocyst complex component 6B)
- CD74 (CD74 molecule)
- SERPINB8 (serpin family B member 8)
- HPGD (15-hydroxyprostaglandin dehydrogenase)
- COL6A1 (collagen type VI alpha 1 chain)
- ST3GAL6 (ST3 beta-galactoside alpha-2,3-sialyltransferase 6)
- TPP1 (tripeptidyl peptidase 1)
- PRKACA (protein kinase cAMP-activated catalytic subunit alpha)
- STXBP5L (syntaxin binding protein 5L)
- CLCN7 (Cl-/H+ antiporter 7)
- DLX2 (distal-less homeobox 2)
- CHAT (choline O-acetyltransferase)
- CYB5A (cytochrome b5 type A)
- GRAMD1C (GRAM domain containing 1C)
- ZNF280A (zinc finger protein 280A)
- KLHDC8A (kelch domain containing 8A)
- LOC100127972
- PCBP3 (poly(rC) binding protein 3)
- KLHL20 (kelch like family member 20)
- CYP27A1 (cytochrome P450 family 27 subfamily A member 1)
- WDR55 (WD repeat domain 55)
- TOX (thymocyte selection associated high mobility group box)
- SECTM1 (secreted and transmembrane 1)
- HBB (hemoglobin subunit beta)
- POU6F2 (POU class 6 homeobox 2)
- FGF13 (fibroblast growth factor 13)
- TNKS (tankyrase)
- AP2A2 (adaptor related protein complex 2 subunit alpha 2)
- CFTR (CF transmembrane conductance regulator)
- ADAMTS20 (ADAM metallopeptidase with thrombospondin type 1 motif 20)
- SMG6 (SMG6 nonsense mediated mRNA decay factor)
- ATP1B2 (ATPase Na+/K+ transporting subunit beta 2)
- PTPN11 (protein tyrosine phosphatase non-receptor type 11)
- FAM76A (family with sequence similarity 76 member A)
- ABCC9 (ATP binding cassette subfamily C member 9)
- GPM6A (glycoprotein M6A)
- PTPN21 (protein tyrosine phosphatase non-receptor type 21)
- EPHB1 (EPH receptor B1)
- DDX28 (DEAD-box helicase 28)
- ATP2A1 (ATPase sarcoplasmic/endoplasmic reticulum Ca2+ transporting 1)
- PURA (purine rich element binding protein A)
- SRPX2 (sushi repeat containing protein X-linked 2)
- CDHR2 (cadherin related family member 2)
- RMND5A (required for meiotic nuclear division 5 homolog A)
- EGFR (epidermal growth factor receptor)
- PRUNE2 (prune homolog 2 with BCH domain)
- PIK3C3 (phosphatidylinositol 3-kinase catalytic subunit type 3)
- PDHA2 (pyruvate dehydrogenase E1 subunit alpha 2)
- SP100 (SP100 nuclear body protein)
- LAIR2 (leukocyte associated immunoglobulin like receptor 2)
- DOK4 (docking protein 4)
- ZNF76 (zinc finger protein 76)
- LINC00652 (long independently transcribed non-coding RNA 652)
- CPNE7 (copine 7)
- ZSWIM1 (zinc finger SWIM-type containing 1)
- NEB (nebulin)
- ITM2A (integral membrane protein 2A)
- ASAP3 (ArfGAP with SH3 domain, ankyrin repeat and PH domain 3)
- FZR1 (fizzy and cell division cycle 20 related 1)
- CFLAR (CASP8 and FADD like apoptosis regulator)
- ICOSLG (inducible T cell costimulator ligand)
- LOX (lysyl oxidase)
- GRM6 (glutamate metabotropic receptor 6)
- CD209 (CD209 molecule)
- RUNX1 (RUNX family transcription factor 1)
- PACC1 (proton activated chloride channel 1)
- IL1R1 (interleukin 1 receptor type 1)
- ATP9B (ATPase phospholipid transporting 9B)
- MTSS2 (MTSS I-BAR domain containing 2)
- NF2 (NF2, moesin-ezrin-radixin like (MERLIN) tumor suppressor)
- LAMA2 (laminin subunit alpha 2)
- INO80D (INO80 complex subunit D)
- CT55 (cancer/testis antigen 55)
- KANSL1L (KAT8 regulatory NSL complex subunit 1 like)
- KLF13 (KLF transcription factor 13)
- ICAM2 (intercellular adhesion molecule 2)
- DYRK3 (dual specificity tyrosine phosphorylation regulated kinase 3)
- PTAFR (platelet activating factor receptor)
- OXT (oxytocin/neurophysin I prepropeptide)
- XYLT1 (xylosyltransferase 1)
- SEMA3G (semaphorin 3G)
- BUB1 (BUB1 mitotic checkpoint serine/threonine kinase)
- CLIC2 (CLIC family member 2)
- SHMT1 (serine hydroxymethyltransferase 1)
- SMAD1 (SMAD family member 1)
- BMP1 (bone morphogenetic protein 1)
- PAPPA2 (pappalysin 2)
- FRMD1 (FERM domain containing 1)
- AQP5 (aquaporin 5)
- DCX (doublecortin)
- PAX2 (paired box 2)
- SEMA5A (semaphorin 5A)

Decreased expression (98):
- ABHD18 (abhydrolase domain containing 18)
- ADAP2 (ArfGAP with dual PH domains 2)
- AHNAK2 (AHNAK nucleoprotein 2)
- ARC (activity regulated cytoskeleton associated protein)
- ARHGEF1 (Rho guanine nucleotide exchange factor 1)
- ATAT1 (alpha tubulin acetyltransferase 1)
- CA5BP1 (carbonic anhydrase 5B pseudogene 1)
- CCZ1B (CCZ1B vacuolar protein trafficking and biogenesis associated)
- CD79B (CD79b molecule)
- CDC42EP1 (CDC42 effector protein 1)
- CHST10 (carbohydrate sulfotransferase 10)
- CLCN2 (chloride voltage-gated channel 2)
- CLCN5 (Cl-/H+ antiporter 5)
- CRY2 (cryptochrome circadian regulator 2)
- CRYBB2P1 (crystallin beta B2 pseudogene 1)
- CSF1R (colony stimulating factor 1 receptor)
- CTDP1 (CTD phosphatase 1)
- DNMT3A (DNA methyltransferase 3 alpha)
- DUSP13B (dual specificity phosphatase 13B)
- DUSP2 (dual specificity phosphatase 2)
- EHMT1 (euchromatic histone lysine methyltransferase 1)
- EMSY (EMSY transcriptional repressor, BRCA2 interacting)
- EPHX2 (epoxide hydrolase 2)
- FAM110B (family with sequence similarity 110 member B)
- FBXL7 (F-box and leucine rich repeat protein 7)
- FBXO31 (F-box protein 31)
- FOSL1 (FOS like 1, AP-1 transcription factor subunit)
- FRK (fyn related Src family tyrosine kinase)
- GABRB2 (gamma-aminobutyric acid type A receptor subunit beta2)
- GNB1L (G protein subunit beta 1 like)
- GSTCD (glutathione S-transferase C-terminal domain containing)
- GSTM5 (glutathione S-transferase mu 5)
- GTF2H3 (general transcription factor IIH subunit 3)
- H1-3 (H1.3 linker histone, cluster member)
- H3C6 (H3 clustered histone 6)
- HROB (homologous recombination factor with OB-fold)
- IRF6 (interferon regulatory factor 6)
- JMJD4 (jumonji domain containing 4)
- KIAA0319L (KIAA0319 like)
- KRT15 (keratin 15)
- LAMB3 (laminin subunit beta 3)
- LARP6 (La ribonucleoprotein 6, translational regulator)
- LHX6 (LIM homeobox 6)
- LRIG2 (leucine rich repeats and immunoglobulin like domains 2)
- MAP3K8 (mitogen-activated protein kinase kinase kinase 8)
- MMP15 (matrix metallopeptidase 15)
- MON1B (MON1 vesicular trafficking associated B)
- NALF1 (NALCN channel auxiliary factor 1)
- NOL12 (nucleolar protein 12)
- OLFML2A (olfactomedin like 2A)
- OSMR (oncostatin M receptor)
- OVGP1 (oviductal glycoprotein 1)
- PALM (paralemmin)
- PCDHA6 (protocadherin alpha 6)
- PICK1 (protein interacting with PRKCA 1)
- PIM2 (Pim-2 proto-oncogene, serine/threonine kinase)
- POLH (DNA polymerase eta)
- PPP4R3B (protein phosphatase 4 regulatory subunit 3B)
- PRODH (proline dehydrogenase 1)
- RASSF8 (Ras association domain family member 8)
- ROBO1 (roundabout guidance receptor 1)
- RPGRIP1L (RPGRIP1 like)
- RPL23AP32 (ribosomal protein L23a pseudogene 32)
- S100A4 (S100 calcium binding protein A4)
- SEC14L5 (SEC14 like lipid binding 5)
- SETD1A (SET domain containing 1A, histone lysine methyltransferase)
- SGTA (small glutamine rich tetratricopeptide repeat co-chaperone alpha)
- SHARPIN (SHANK associated RH domain interactor)
- SLC2A6 (solute carrier family 2 member 6)
- SLC66A1 (solute carrier family 66 member 1)
- SLIT2 (slit guidance ligand 2)
- SOX3 (SRY-box transcription factor 3)
- SPACA9 (sperm acrosome associated 9)
- SPON2 (spondin 2)
- SPRYD7 (SPRY domain containing 7)
- SRD5A3 (steroid 5 alpha-reductase 3)
- STAB2 (stabilin 2)
- STIM1 (stromal interaction molecule 1)
- SYNC (syncoilin, intermediate filament protein)
- THNSL2 (threonine synthase like 2)
- TOP6BL (TOP6B like initiator of meiotic double strand breaks)
- TRIM66 (tripartite motif containing 66)
- TRMT2B (tRNA methyltransferase 2B)
- TWF2 (twinfilin actin binding protein 2)
- VASH1 (vasohibin 1)
- VIM (vimentin)
- VLDLR (very low density lipoprotein receptor)
- WDR33 (WD repeat domain 33)
- WDR62 (WD repeat domain 62)
- XRCC2 (X-ray repair cross complementing 2)
- YEATS2 (YEATS domain containing 2)
- ZBTB39 (zinc finger and BTB domain containing 39)
- ZNF136 (zinc finger protein 136)
- ZNF446 (zinc finger protein 446)
- ZNF480 (zinc finger protein 480)
- ZNF532 (zinc finger protein 532)
- ZNF611 (zinc finger protein 611)
- ZNF675 (zinc finger protein 675)
